Organism: Homo sapiens
Source: CM4AI KOLF21J CRISPRi Gene Perturbation Atlas, Harmonizome

Up-regulated genes (276):
A1CF, ABCC3, ACTR3C, ADA2, ADGRF4, ADH1A, AHSA1, ALDH3B1, ANKRD2, ANKRD52, ANKRD62, ANXA1, APOL6, ARHGDIB, ARPP19, ATF2, BATF2, BBLN, BPI, BTBD2, C11orf87, C19orf84, C5orf46, C8orf34, CACNB2,
CACNG1, CALHM2, CALHM5, CALY, CAPN8, CARD6, CATSPERZ, CCDC13, CCDC163, CCN3, CD300A, CD38, CD3G, CD70, CD8A, CDH26, CFAP53, CHAD, CHD7, CHRDL2, CHRNA1, CIST1, CKAP4, CLCNKA, CLEC18B,
CLIC5, CLRN2, CLSTN1, COQ6, COX7A1, CPLANE2, CPSF4L, CRYAA, CRYBG3, CRYGN, CSNK2A3, CUEDC2, CXCL1, CXCR6, CXorf58, CYP4A22, CYS1, DEFB103B, DRD1, DRP2, DYNAP, E4F1, EIF3CL, EIF6, ENDOU,
ERP27, EVI2A, F2RL2, FADS6, FAM151A, FAM187B, FEM1A, FER1L6, FGF18, FMO1, FNDC1, FNDC4, G0S2, GAPVD1, GATA3, GBX1, GDPD3, GFOD1, GJA4, GLOD5, GMFG, GOLGA8K, GPR37L1, GPX5, GSC2,
GSTZ1, GYPE, H3-7, HAPLN2, HECW2, HEPHL1, HIGD2B, HLCS, HSD11B1, HTRA4, IGFL4, IHO1, IL1B, IQCJ, ISL1, ITK, JHY, KCND1, KCNU1, KLHL10, KLRF1, KRT80, L1TD1, LGALS2, LOC124903233,
LRRC1, LRRC14B, LRRC46, LRRC61, LTBP2, LURAP1L, LYL1, MAMDC2, MCAM, MCCD1, MED22, MEF2D, MEIOB, METTL22, MGAM, MLIP, MMD2, MOBP, MPEG1, MPL, MRPL41, MUC19, MYH13, MYMX, MYT1L,
NBEAL2, NDUFS2, NIPAL4, NPSR1, NSMAF, NUTM2D, OR5A1, OTOA, OTOP2, OTP, OVOL3, PALS2, PBRM1, PCDHB11, PCSK1, PDCD1LG2, PDF, PELO, PF4V1, PFDN1, PGAP4, PHOX2A, PKIB, PLA2G4B, PLVAP,
POU1F1, POU5F2, PPP1R3C, PPP1R3G, PPP2R2C, PPT1, PRAM1, PRB2, PRDM6, PRR5, PSG7, PTGFR, PTPRH, PTPRO, PUS7, RASSF4, RGS22, RIBC1, RLN1, RNF4, SAXO4, SCAF11, SDC1, SEBOX, SERPIND1,
SFTPD, SGCG, SH2D7, SHE, SIAH3, SIX2, SLC16A6, SLC25A30, SLC25A42, SLC31A2, SLC5A7, SLCO1C1, SLX1A, SMCO1, SMIM1, SOWAHD, SPEF1, SPHK1, SPHKAP, SPNS3, SPTLC3, SPX, ST6GALNAC2, ST8SIA4, STOX1,
STPG1, SULT1A1, TAF9B, TAFA3, TBC1D10C, TBXAS1, TCHHL1, TDRD1, TEKT3, TEKT5, TENT5D, THOC5, TICAM1, TLR8, TLX2, TMEM132D, TMEM17, TMEM236, TMEM94, TMPRSS15, TMPRSS5, TNFRSF11A, TNFRSF18, TPRX1, TREML1,
TRIM15, TRIM42, TRPV6, TSGA10IP, TSPO2, TUBB8, UBE2V1, UNC5D, UNC93A, UNCX, VTN, WDR38, WDR88, ZAR1, ZEB2, ZIC4, ZMYND12, ZNF324B, ZNF34, ZNF436, ZNF471, ZNF541, ZNF695, ZNF701, ZNHIT2,
ZPBP

Silenced gene: PTGR3
